BRD-A11087911_-666_MCF7_6.0_h_10.0_um
Homo sapiens, Harmonizome dataset LINCS L1000 CMAP Signatures of Differentially Expressed Genes for Small Molecules

Set type: small molecule perturbation
Association: gene-small molecule associations by differential expression of gene following small molecule perturbation
Measurement: gene expression by L1000 assay

Increased expression (54):
H2AC6, SPINK2, GAS1, IDO1, STXBP1, FYN, CALCA, PTP4A1, H2BC12, H2BC4, PTCH1, SH3YL1, TIPARP, GRN, HNRNPD, NUTF2, AGT, H2BC21, ITGA6, COG2, PRKCQ, EIF5A, METRN, MAN2A1, HLA-B,
IFI27, CEMIP, BTG1, NT5E, GSTM3, SIK1, 1060P11.3, EFNB2, TXNIP, SLC30A1, TM9SF3, LEFTY1, RGS2, E2F2, PSAP, DNAJC6, HBEGF, H2BC5, GREM1, ADO, DOCK9, PPBP, MFAP5, LIPG, RBP1,
LGALS1, PSPH, SEL1L3, TSPAN12

Decreased expression (83):
N4BP2L1, C7, AGR2, ENC1, SLC11A2, CD200, PLCB1, ANPEP, MCM5, CA12, STC1, WIF1, CES1, PRC1, AZGP1, SPRED2, IGF2BP3, FGF13, COCH, AKR1C3, TACSTD2, SPDEF, MAN1A1, SNRPB, CSTA,
RNASE4, TBC1D9, COL6A3, ZNF91, KIF14, MGP, EPHA3, EFHD1, CRYBG1, ADGRL2, AKR1B10, TNFSF10, CCL19, TGFB3, LTF, AKR1C2, SLC2A10, JADE2, CD24, HSPH1, KEAP1, DCLK1, APOD, RARRES1, DCN,
SLC27A2, PRR15L, TMT1A, IGHM, IKBKE, ALDH3A1, SYNGR1, AKR1C1, INTS3, MLPH, AUTS2, ALDH1A1, CFD, RPS11, ABL1, AEBP1, SNX10, TRIB3, NSMAF, COL6A2, STC2, NKX3-1, HPGD, DST, TCF4,
VAV3, SASH1, DPYD, TBX2, SERPINF1, KRT15, CX3CL1, GABPB1
